Organism: Homo sapiens
Source: CM4AI KOLF21J CRISPRi Gene Perturbation Atlas, Harmonizome

Up-regulated genes (250):
SLITRK1, DNAH12, PCDHB1, ANKRD34A, TCF21, MMP21, PXT1, DKK1, TNS4, C7orf25, GPR52, CHADL, REV1, GRIA2, CPSF4L, PPP1R14D, ITIH6, RGS11, TMEM147, SUMO4, SLC10A5, GALNT5, NRSN1, OSTN, TRABD,
ARHGAP30, SPATS1, CHD3, ARSF, FGF4, OR5B2, DIP2A, MSX1, FIGN, TSGA13, LPA, IL17D, HJV, GALNT15, GNA15, ANKRD33, SCGB1A1, GALNT9, POTEE, LMOD2, GGTA1, ANKRD53, SCG2, FAM151A, EWSR1,
ANKRD20A1, NUAK2, MYEOV, ACTR3C, GSTT2, KCNA6, SLC52A1, CCDC70, ERICH1, MAGEB2, ACTL10, ITK, TDO2, PEX39, TESPA1, UGT1A8, GPR22, FSCN2, EPX, TRIM52, PVRIG, NPIPA9, OR14A2, CST4, INSRR,
CSTA, ATOH8, ACOX2, FYRD1, SLC9C2, APBB3, TMEM121, SSTR1, GLP2R, PSKH2, RHOXF2, SPMIP10, DNTT, KCNE4, SPDEF, ZBED8, PCDHGA11, AMFR, TRIM69, HTR4, DYRK1B, PCDHA3, GDF9, OIT3, NMUR1,
TSPAN16, WDR73, GNRHR, AHDC1, B3GNT9, CCNT1, TEX13B, CPA2, TOR1AIP1, TACR2, ZNF524, SLC22A11, PIWIL3, CEACAM16, LRRC10B, NANOS2, BAAT, RCE1, JUN, CYLC1, SLC28A2, OSM, FGF7, ABT1, CLEC5A,
OR6F1, SPINK4, KISS1, OR2AJ1, CBY2, TRIM31, UBE2G1, ITPRIP, PLCG2, TRIM55, MEIG1, ALDH1A1, GPRASP3, NCR1, NOX1, PTPN2, NAT2, SCN1B, PASD1, ANGPTL6, HIC1, DMRTC1B, SCML4, CRB1, CD6,
GZMM, EXOC1, MMP13, MAP3K7CL, BOK, KCNK2, PPEF2, CCN3, PA2G4, CATSPERT, KLK4, SLC35G5, ADGRE1, HAND1, MMP3, TAS2R60, FPR2, CLDN9, SIRPB1, PTGS2, TCL1A, VSIG8, CALHM1, IGFL2, HSPA1B,
MNX1, VIT, FFAR1, RBX1, TUBA3D, TAF7L, ASIC4, ARX, STOM, XPO5, RGS2, CDKN2B, RTN4RL1, SAG, EIF3B, SVEP1, PCLO, GGT5, FNDC7, NHLH2, ERVW-1, ZMYND15, RNF10, SPDYE9, THPO,
IBSP, SCO2, IL6, CCDC184, ANKRD30B, ATG10, GCOM1, NECTIN4, TYR, GHRH, TNMD, FETUB, HUS1B, AANAT, MAGEB17, SPEN, RIT2, PTPRF, SLC25A52, ZNF391, GPX8, LIPF, OTC, RAD17, ADIRF,
ZNF99, DYNLRB2, ZC3H6, SMIM5, FOXJ2, SGPP2, KL, POU2AF1, SPRING1, ST6GALNAC2, BARHL1, GABRR3, PITPNC1, TEX12, DNAJC6, PRR20G, APOL1, GARIN6, DNAJC12, RSPRY1, RAX, ZGLP1, PRPF19, FAM169A, PADI1

Silenced gene: ARRDC1
